Organism: Mus musculus
Source: KnockTF
Method: differential expression after knockdown or knockout of a transcription factor or cofactor; direction is not given

Most changed genes, in the source's order (500):
Fam124a, Nfatc4, Igsf10, Slc32a1, Fgfr3, Cmtm8, Cers4, Cyp4a12a, Igsf9b, Hoxc8, Retnlg, Klk1b1, Masp2, Foxc1, Nrxn2, Col24a1, Ripk4, Gm5176, Ddit4l, Gjb2, Lman1l, Tnfsf11, Ephb6, Atp6v1b1, Rnf223,
Anks6, Foxq1, Kdelr3, Nags, Zfp641, Alx1, Gpr179, Rnf43, Stab2, AW551984, Paqr9, Foxb2, Wnt10b, Serpine2, Inhbb, Eqtn, Gpr62, Ddah1, Chrnb4, Gria3, Pear1, Cmah, Cyp4a12b, Jpx, Hrc,
Dlg5, Spaca1, Gli1, Tctn2, Gpx8, Hoxa11, Snph, Myl9, Fam110c, Lama3, Lgr6, Degs1l, Cntf, Hoxa7, Rab15, Mpzl1, Sytl4, Chn1, Arhgef5, Clnk, Zswim5, Tgfbr3, Rab26, Col4a2, Gspt2,
Mmp9, Col4a1, Klra8, Aif1l, Pdgfra, Hspb1, Plin5, Col6a3, Sim2, Nr2f2, Nkx2-3, Fam169b, Vldlr, Gal3st3, D930015M05Rik, Tmem98, Fam13a, Lrfn3, Dok6, Armcx4, Pcdhgb7, Slc17a7, Dennd5b, Cr2, Rapsn,
Orm1, Smo, Krt5, Six1, Col18a1, Otx1, Igf2bp1, Elane, Bcar1, Lamb3, Hoxa10, Necab1, Tbx15, Paqr8, Tmie, Irx3, C1qtnf6, Dact2, Gata6, Gng11, Fgfr2, Acvr1c, Igfbp2, Hoxc4, Nrip3,
Lama5, Gpr156, Mapk13, Prickle1, Zfr2, Ppp1r9a, Zfp831, Hpcal4, Alox15, Gm10584, Pitpnm2, Zfp507, Thbs4, Mapt, Arhgap29, Kcnj15, Mmp11, Nicol1, Tjp1, Igf2bp3, Asb16, Zfp37, Tmod2, Slc6a14, Erbb2,
Lhx2, Rnf144a, Uaca, Hoxc9, Itm2a, Hoxa9, Prss22, Tceal1, Plagl1, Spin4, Afap1l1, Hoxc6, Nek11, Sel1l3, Gp9, Osr2, 1700007J10Rik, Plcb4, Foxl2, Fat1, Hoxb6, Cyp2j6, Snhg11, Hoxb13, Nxpe4,
Awat2, Grip2, Gata2, Map7, Cd8a, Lox, Atp1b2, Hoxa13, Gap43, Cdkn2a, Zfp697, Lrig1, Myo1d, Kif21a, Abca5, Vax2, Bank1, Tesc, Khdc3, Sorl1, Has1, Mir466i, Clec2g, Ston1, 2210039B01Rik,
Elovl2, Id4, Arsi, Vmn2r46, Atp6v0e2, Nap1l3, Fam131b, Eya1, Ifi27l2b, Cdh17, Foxf2, Pglyrp2, Spag6, Tmem52b, Armcx2, Tmem92, Mycn, Hoxc10, Uchl1, Il10, Ccser1, S1pr3, Hdac11, Zc3h12b, Ica1,
L3mbtl1, Bspry, Zfp600, Gas6, Hoxb8, Efcab5, Itgb3, Sgce, Hmcn1, Ildr2, Efemp1, Zbtb10, Chdh, Sema6c, Lbp, Efhd1, Zfp941, Ereg, Dclk2, Heph, Prox1, Hid1, Zfp827, Pitx1, Avil,
4930447K03Rik, Lrp3, Nynrin, A4galt, Klra9, Lifr, Cdc42bpa, Col9a2, Fzd6, Ndn, Lipg, Smco4, Trim69, Ppbp, Gm11837, Slc24a1, Dmrt2, Cadm4, Gfpt2, Snora43, Naalad2, Tom1l1, Slc6a12, Vat1l, Mmp2,
Prss12, Igf2bp2, Col5a2, Cldn23, Faah, Lpar1, Maob, Tbx18, Sphk1, Rab38, Bex1, Mid2, Cuedc1, Rgs16, Myo10, Adamdec1, Nr2f1, Itgb6, Rtkn, Rbpms2, Msi2, Nid1, Micall2, Upp1, Mafa,
Morn4, Chp2, Dpy19l3, Ada, Meis1, Btc, 1700001K23Rik, Elovl3, Enpp5, Hoxa1, Tmeff1, Prkcz, Proser2, Ryr3, Hoxa3, Jam2, Hcn3, Slc7a15, Plch2, Irx2, Hoxa6, Bmpr1a, Tub, Meis2, Pm20d1,
Dach1, Cecr2, Rab4a, Peg12, Bex4, Msantd3, Pkp2, Ryk, Pde10a, Pdgfrb, Ugt1a1, Layn, Sfrp2, Filip1, Yes1, Dab2ip, Tmem163, Ephx3, Gm16523, Fut10, Clic6, Aldh5a1, Pdzk1ip1, Hoxa5, Adamts2,
Wnk3, Bgn, Shox2, Me1, Il2rb, Ccl24, Des, Six4, St6galnac2, Foxp3, Cntd1, Angptl2, Spmip4, Tal1, Mn1, Depdc1a, Mir3091, Tmem184a, Magix, Usp9y, Cd209d, Cadm3, Tnfsf4, Spats2, Adrb3,
Cd59a, Ttc9, Adcyap1r1, Capns2, Ncs1, Synpo2, Hoxa2, Chn2, Neurl1a, Dnaja4, Syt17, Amot, Irx5, Krabd3, Bcl7a, Egln3, Prkaa2, Cyp2d22, Snora44, Il31ra, Samd11, Ca2, Nck2, Ndrg2, Heg1,
Rapgef3, Slc3a1, Eps8l3, 0610043K17Rik, Agt, Lcat, Enah, Sntg1, Nme5, Cplx1, Gm20756, Bex2, Gipc2, Dusp14, Cfap96, Pard3b, AU021092, Grb14, Flrt3, Ces2b, Ankrd53, Cyp26b1, Ninl, Pxdn, Hoxb5,
Sspo, Inpp5j, Sorbs1, 2700046A07Rik, Spic, Adra2a, Ptp4a3, Sertad4, Pcsk9, Plod2, Srgap1, Pcdhgb1, Npr2, Nrn1, Slc16a9, Cobll1, Ak1, Echdc2, Rbms3, Slc2a13, Pgm5, Klra17, Slc25a27, Dzip1, Nxnl1,
Dock9, Magi1, Ddr1, Plekha7, Nnmt, Zbtb16, Lrrc46, Prnp, Sdc4, Apold1, Adh7, Dzip1l, Gm266, Ldhb, Gtf2ird1, Cdc50b, Arhgef17, Cngb1, Cdk18, Clstn1, Bambi, Chst11, Rorc, Chst15, B3galnt1,
Rasd1, Apoh, Atp6v1c2, Cys1, Ripply3, Mir99b, Mep1a, Gpr88, Hoxb7, Mycbpap, Fabp3, Gja6, Chic1, Papss2, Fam171b, Maneal, Pdlim4, Shc3, Egr3, Sack1d, Fap, Alox8, Tnfaip6, Rtn1, Kif1a

Perturbed factor: Suz12 (DataSet_11_311)
